CXADR
Homo sapiens, Harmonizome dataset CM4AI KOLF21J CRISPRi Gene Perturbation Atlas

coxsackie virus and adenovirus receptor. The protein encoded by this gene is a type I membrane receptor for group B coxsackieviruses and subgroup C adenoviruses. Several transcript variants encoding different isoforms have been found for this gene. Pseudogenes of this gene are found on chromosomes 15, 18, and 21. [provided by RefSeq, May 2011] (NCBI Entrez Gene Database, 1525)

Set type: gene perturbation
Association: gene-gene perturbation associations by differential expression of gene A following perturbation of gene B
Measurement: gene expression by RNA-seq

Increased expression (189):
CFAP74, WT1, MTTP, FAM90A1, LILRB3, SLC30A4, ADH1A, GABRA6, KCNMB1, CCL4, SKOR1, EGFLAM, VTN, MS4A4A, KLRK1, IL22RA1, PRICKLE4, PON1, PRODH2, MYOM3, GIMAP4, SERF1B, TAS2R13, FAM181B, CHRNA10,
DEFB105A, GALP, ANKRD30A, ZC3H11B, GALNT5, ATOH7, BHMT2, GFI1, TRPV6, PTGER2, LCN12, SLC28A2, GNG13, GPR101, TREML1, TAS2R46, COXFA4L2, SPDYE9, CCDC198, ACTMAP, LOC112694756, IRAG2, HAO2, ST6GALNAC2, OR6F1,
GSTT4, TMEM225B, OR1R1, SMIM32, C17orf113, SHISAL2A, LHFPL7, GLYATL1B, ACP4, TUBB8B, LMNTD1, MYPN, RAB36, SCRT2, ZIC4, APOBEC3H, TNFRSF17, CCDC13, CCDC17, SYCP1, MEP1A, TFEC, KLRF2, TSPAN8, HTR3C,
CSAG2, TINAG, VCX3B, S100G, CCR1, GJD2, TMPRSS11D, HTN3, HTN1, LRTM2, LCNL1, OR2L3, KRTAP19-1, PEBP4, PRR23A, KCNK4, FNDC1, DSC1, P2RX1, TIGIT, PLA2G4E, CHIT1, GPR12, KLHL1, PKDREJ,
PCDHGA4, HMGCS2, FOXE3, C2orf66, CDHR5, P2RY13, CYP2A6, IFITM5, HHATL, KCNS1, GRK1, KLHL6, RORC, PRR35, RNF224, GPBAR1, KCNJ15, WNT10B, AQP1, RTN4RL1, KCNH3, FCER1G, AGBL4, SPNS3, XCR1,
GOLGA8O, ITGA8, PXT1, MOBP, DNAJC22, ELANE, OR1B1, EPHA5, DMRT1, VAV1, TBC1D26, CTSS, ANKRD33, FAM78A, ZNF626, CDC25B, SYNPO2L, RASGRP3, SUSD5, LRRC37A2, PELI2, ZNF215, TMEM185A, PROS1, CBR4,
XRCC2, UGGT1, ZNF248, NFATC1, PCDHA5, SHISA3, NFIB, SOD3, ING3, TNFAIP2, PIK3C2A, ANPEP, FBXO32, FBH1, SMTNL2, ALKBH1, DPYD, ZKSCAN8, RHBDL3, SIPA1L3, ABHD4, MSH6, IGFBP3, CR1L, SLC35B3,
C2orf81, NSMF, YPEL3, ZNF782, SMTNL1, C14orf93, FAM43A, ASAP3, TDRD7, ZNF738, GDF15, OARD1, CDKN1A, SLC60A2

Decreased expression (89):
CXADR, COA5, TCEA3, P4HB, GPR107, KNSTRN, ALS2CL, POLN, RAD23A, ZNF576, SHQ1, SMIM11, HRH4, PRDM7, ZNF804B, FOXG1, OTOF, CPHXL2, HCST, NR1I2, PTGFR, ASB14, RXFP1, CCR6, PARP3,
ENPP3, PLCXD3, LAMP5, TTC29, TMEM208, DAPL1, CDH15, PCDHGA7, PRH2, BAHCC1, TCAP, TSPAN17, HSPE1, PRKAA1, ADPRHL1, PCDHB4, SMIM8, CHPT1, CEP164, FZD4, TP53BP2, BEND7, NAA50, MT1E, RIOK2,
CTPS1, REP15, RPL13, NUCLEOLIN, POLR2H, SPTBN1, PCDHB3, TP53I11, GFER, AP1S3, CARD14, ADSL, TMSB15C, NHP2, LHFPL3, JAKMIP1, MCOLN3, TEX14, PIF1, CMKLR1, ADAM12, MAN1B1, SH3BP4, TPR, GNB3,
SLC34A2, LONRF2, SEMA3F, ZNF12, F8A1, WRN, RBM28, SIVA1, RABGGTB, NMRK2, ACLY, A1BG, USP44, SIT1
